Organism: Homo sapiens
Source: Enrichr library RNAseq Automatic GEO Signatures Human
Set type: genes differentially expressed between conditions of a GEO RNA-seq study

Up-regulated or higher (250):
ABAT, ABCD3, ABCG2, AC005336.4, AC009237.8, AC063976.7, ADGRF5, ADRB1, AFF1, ALDH1A2, AMD1P4, ANKRD10, ANXA11, AREG, ATP13A5, ATRNL1, B4GALT1, BCL2, BDKRB2, BIRC3, BMERB1, BTG2, C10orf67, CA12, CACNG8,
CBR3, CCDC110, CD83, CELP, CEMIP2, CHML, CHPT1, CHSY1, CIBAR2, CNTROB, CT62, CTA-246H3.11, CTAGE8, CTB-50L17.14, CTD-2207O23.3, CTD-3105H18.14, CXCL1, CXCL3, CXCL8, CXXC5, CYLD, CYP1B1, CYP24A1, DLC1, DPM2,
DUSP8, E2F6, EDN1, EFNA1, EGR1, EGR3, ELF3, ELL2, EPPK1, ERRFI1, FAM43A, FBXW4P1, FCGR2B, FCGR2C, FGF18, FMN1, FN1, FOS, FOXC1, FST, FZD7, GADD45B, GATA6, GCOM1, GLRX,
GPR132, GREB1, GRIN2A, HEG1, HES1, HMGB2P1, HOXB3, HOXB4, HOXC10, HOXC11, HOXC13, HOXC4, HOXC5, HOXC6, HOXC8, HOXC9, HSPB8, HSPD1P11, ICOSLG, IER3, IER5, IER5L, IL17RB, IL20, IL24,
IMMTP1, IRS2, KCNK5, KCNK6, KCTD11, KLF10, KLF9, KRT15, KRT26, LACC1, LASP1, LHX4, LONRF2, MAFB, MAFF, MAP3K1, MAP3K8, MC2R, MCTS1, MIDEAS, MINDY1, MKLN1, MREG, MTUS2, MYBL1,
MYC, N4BP3, NAT9, NBPF1, NFATC1, NFKB1, NFKB2, NFKBIA, NFKBIB, NPIPB9, NPR3, NR4A3, NRIP1, NRP2, NSMCE3, OPTN, OR13K1P, OR2AF1P, OR7E13P, OR7E47P, OVOL1, OVOL2, PACS2, PAPSS2, PARP12,
PAX2, PAX9, PCYT1B, PDE10A, PDK4, PDLIM3, PFKFB3, PGR, PHLDA1, PHLDB2, PIM1, PLEKHG5, PLIN5, PMCHL1, PNMA1, POU3F2, PPP1R15A, PSD, PTGER3, PTPRZ1, RAB36, RAB37, RAB3IP, RAD51AP2, RASL10A,
RBM24, RCAN1, RET, RGS16, RGS17P1, RIPK2, RNF113B, RNF223, RP1-27O5.3, RP11-1099M24.8, RP11-252A24.2, RP11-295K3.1, RP11-383G6.4, RP11-505K9.4, RP11-564A8.8, RP11-619A10.1, RP11-631M6.2, RP11-631M6.3, RP11-64B16.2, RP11-834C11.12, RP11-834C11.7, RP11-96C23.11, RTKN, SDC3, SDCBP,
SEC14L2, SEMA3G, SERPINB9, SKIL, SLC22A5, SLC25A24, SLC25A25, SLC25A36, SLC35E2B, SLITRK4, SNAPC5, SOCS2, STX12, SYBU, SYCP3, SYT12, TACR2, TBC1D10A, TBX2, THBS1, TIFA, TIPARP, TLR2, TMPRSS2, TNFAIP3,
TPD52L1, TRIM31, TRPC6, TSGA13, TXK, UNC13A, USP31, VASN, VXN, WNT16, WNT4, WNT5A, WNT5B, YBX2, YPEL2, ZBTB21, ZFP36, ZFYVE28, ZNF415P1, ZNF501, ZNF703, ZNF823, ZNG1C, ZNG1F, ZSWIM4

Down-regulated or lower (250):
AASDHPPT, AC006042.8, AC007256.5, AC009022.1, AC026248.1, AC096949.1, ACVR1B, AGPAT1, AK4, ANKDD1B, ANKRD1, ANKRD34A, ANXA2R, ARHGEF18, ARL4A, ARMC10, ARRDC4, ASB14, ASCL1, ATP1A3, ATP2A1, ATP6V1H, B4GALT3, BLNK, C17orf58,
C1orf56, C22orf46P, C6orf136, CAPNS1, CARM1, CASP4, CBX2, CBX8, CCDC112, CCND2, CCNG2, CCT8P1, CDC20, CEP15, CES5AP1, CISD1, CKMT1A, COASY, COMT, COPS7B, CRIP2, CRTAP, CTD-2192J16.22, CTD-2651B20.4, CTSD,
CYB5R1, CYP2U1, DCAF11, DCAF13P3, DCAF4, DCP1B, DCTN1, DIO2, DLGAP1, DLX1, DNAJC22, DTWD1, EAF2, EBP, EGLN3, ELOVL1, ENO2, ENTPD6, FAM133DP, FAM204BP, FBN2, FCHSD1, FERMT1, FGFBP3, FMO5,
FOLH1, FRG1HP, FRG1JP, GATA3, GGCT, GLP1R, GLYATL3, GOLGA6L4, GSTM5, GTF2H2C, H1-3, H2AC19, H2AC6, H2AJ, H2BC6, H2BC9, HAGHL, HDAC7, HEMK2, HILPDA, HIRIP3, HMGN1P15, HOXB5, HOXB6, HOXB8,
HPS3, ID1, ID3, ID4, ING2, INSIG2, IQUB, IRX2-DT, IRX3, IRX5, ISL1, ISYNA1, KAZALD1, KBTBD11-OT1, KBTBD3, KDM4A, LAGE3, LCA5, LENG1, LEO1, LIMK2, LINGO4, LL22NC03-80A10.6, LMO4, LURAP1L,
MARCHF9, MBIP, MCM3, MEAF6, MEX3B, MMD, MNX1, MRPL41, MRPS34, MTERF1, MTERF4, MTRES1, MVK, MXD4, MYG1, NCDN, NDUFB10, NPIPB6, NR1H3, NR2F1, NSRP1P1, NUBP1, NUDT16, NVL, OTUD6A,
OTX1, PACSIN1, PARP8, PATZ1, PC, PCDHGA12, PDP1, PGBD1, PGM3, PGP, PHB2, PHGDH, PHOSPHO2, PIANP, PLEKHA8P1, PLK2, PMS2, POGLUT2P1, POLR2H, PPARGC1A, PPCS, PPP1R3C, PPP1R3D, PRDM4, PRDX5,
PRKAB2, PSMC3IP, PTPN6, PURA, PYM1, RAB27B, RAB6C, RAP1GAP, RBCK1, RBM45, RGMA, RMND1, RND3, RNF121, RNF43, RP1-152L7.5, RP11-1264N5.1, RP11-178C3.6, RP11-21G15.1, RP11-252I14.1, RP11-313P13.4, RP11-353N4.5, RP11-382H24.2, RP11-717K11.2, RP11-791G16.2,
RPL21P3, RPSAP52, RTL5, RTL8C, SATB1, SERTAD4, SETD1A, SLC10A2, SLC29A2, SLC66A1, SLC7A8, SMYD2, SNED1, SNHG33, SOX2, SOX4, SPDEF, SPINK9, SPR, SPRYD3, SUPT4H1, SYDE2, TAF6L, TCHH, TGFB3,
TGIF1, THPO, THYN1, TM4SF18, TOB2, TRAK2, TRAPPC3, TRIB1, TRIB3, TSPAN3, TSPYL2, TTC14, TWIST1, TXNIP, UBE2V1P1, UBXN1, UGP2, USP27X, ZBTB14, ZBTB2, ZBTB46, ZEB2P1, ZNF318, ZNF511, ZNF777

Gene set: Tnfα Exposes Latent Gro-Seq GSE59531 1
Study: GSE59531
